Organism: Homo sapiens
Source: Harmonizome dataset Tahoe Therapeutics Tahoe 100M Perturbation Atlas
Set type: drug perturbation
Association: gene-drug perturbation associations by differential expression of gene following drug perturbation
Measurement: gene expression by RNA-seq

Increased expression (100):
GBE1, MT2A, TPT1, SERPINB1, ITGA2, SLC2A3, IMMP2L, HSP90AA1, EGR1, MCL1, RPS6, WWC2, TMSB10, ITGA3, PLOD2, MIDN, PKM, RPS8, S100A10, MYCBP2, ANXA2, CDCP1, GPC5, SLC38A2, RPL27,
PATJ, ANKRD12, HIVEP2, PCDH7, CRIM1, DCBLD2, RPLP0, HLA-B, EEF1A1, PHLDA1, RPLP1, BACE2, MACROD2, CTNNB1, SMYD3, NABP1, PFKP, DOCK5, CRYBG3, WWOX, NFKB1, RPS20, RPL37A, RPS13, LOC102724023,
EGFR, ZC3HAV1, RPL36, RPS27, SNX9, MAP7, RPS6KA5, RPL34, SLC35F5, TGFB1, ERRFI1, PDZD8, ZBTB20, ZNF638, STAT1, ROCK2, LIMCH1, AGAP1, BIRC3, RPL11, FOXP1, SDC4, GALNT2, PTPN1, IER2,
KIAA1217, DST, GALNT18, TRIO, SGMS2, CALM1, AFF1, N4BP2L2, SKI, FBXO11, ISG15, RPLP2, RPL31, RPL35A, RPL9, ANKRD36, SEPTIN9, PFKFB3, TOP6BL, FHIT, SVIL, CTSB, CD55, KLHL29, RASEF

Decreased expression (100):
HSP90B1, HSPA5, PTMA, P4HB, FAT1, HSP90AB1, CANX, DLG1, ARL6IP1, HSPA9, TOP2A, GOLGA4, HDLBP, IARS1, CSDE1, PABPC1, MKI67, ASNS, CENPF, FTH1, YBX1, COPB2, APBB2, RAD51B, NF1,
ERO1A, SCD, RBPJ, AHNAK, NUCKS1, NPM1, SLC7A11, SUCO, ARF4, TAS2R14, ANKHD1, NOP58, MED13L, BIRC6, AP3B1, TAF15, ANKRD11, RPS24, PIK3C2A, LCORL, KDM2A, TNKS, GARS1, MGAT5, ASH1L,
MTHFD2, SLC25A36, SMG1, TCF12, TBC1D22A, MAP4, NQO1, SHROOM3, WDR45B, NSD3, RAD21, HERPUD1, MORC4, RPS2, GOLGA2, HNRNPA2B1, GFPT1, NCOR1, MARK3, NFIA, CALR, SSR1, SRP72, ZCCHC7, RHOBTB3,
PDIA4, PARD3, LRPPRC, CEP350, RBM26, SF3B2, PRKDC, WASF2, HSPD1, TFRC, YWHAE, EXOC4, CCDC47, KMT2A, FNDC3B, HSD17B12, HOOK2, HNRNPUL1, OSBP, COPB1, MORF4L2, HNRNPK, RBM39, SPDYA, MINDY2

Gene list: Lenalidomide (hemihydrate)_HCT15
Lenalidomide (hemihydrate) perturbation in HCT15 cell line (Tahoe Therapeutics)
